Organism: Homo sapiens
Source: Harmonizome dataset Tahoe Therapeutics Tahoe 100M Perturbation Atlas
Set type: drug perturbation
Association: gene-drug perturbation associations by differential expression of gene following drug perturbation
Measurement: gene expression by RNA-seq

Increased expression (100):
- IGF2 (insulin like growth factor 2)
- AKAP12 (A-kinase anchoring protein 12)
- PLCB1 (phospholipase C beta 1)
- DCBLD2 (discoidin, CUB and LCCL domain containing 2)
- SVIL (supervillin)
- SAMD4A (sterile alpha motif domain containing 4A)
- ITGA2 (integrin subunit alpha 2)
- FRMD5 (FERM domain containing 5)
- ASPH (aspartate beta-hydroxylase)
- ATXN1 (ataxin 1)
- SPTBN1 (spectrin beta, non-erythrocytic 1)
- GBE1 (1,4-alpha-glucan branching enzyme 1)
- VCL (vinculin)
- TRIO (trio Rho guanine nucleotide exchange factor)
- ITGAV (integrin subunit alpha V)
- GRB10 (growth factor receptor bound protein 10)
- MAML2 (mastermind like transcriptional coactivator 2)
- HIVEP2 (HIVEP zinc finger 2)
- FAT1 (FAT atypical cadherin 1)
- FNDC3B (fibronectin type III domain containing 3B)
- EXT1 (exostosin glycosyltransferase 1)
- DOCK4 (dedicator of cytokinesis 4)
- GPC6 (glypican 6)
- KYNU (kynureninase)
- ITGB1 (integrin subunit beta 1)
- PDLIM5 (PDZ and LIM domain 5)
- ARHGAP9 (Rho GTPase activating protein 9)
- FILIP1L (filamin A interacting protein 1 like)
- MRTFA (myocardin related transcription factor A)
- FOXP1 (forkhead box P1)
- HS2ST1 (heparan sulfate 2-O-sulfotransferase 1)
- EEF1A1 (eukaryotic translation elongation factor 1 alpha 1)
- GCLC (glutamate-cysteine ligase catalytic subunit)
- DST (dystonin)
- EEF2 (eukaryotic translation elongation factor 2)
- UACA (uveal autoantigen with coiled-coil domains and ankyrin repeats)
- STAT1 (signal transducer and activator of transcription 1)
- MYH9 (myosin heavy chain 9)
- FLNB (filamin B)
- JAG1 (jagged canonical Notch ligand 1)
- ERRFI1 (ERBB receptor feedback inhibitor 1)
- EIF2AK2 (eukaryotic translation initiation factor 2 alpha kinase 2)
- PITPNC1 (phosphatidylinositol transfer protein cytoplasmic 1)
- RASA2 (RAS p21 protein activator 2)
- EEPD1 (endonuclease/exonuclease/phosphatase family domain containing 1)
- FNDC3A (fibronectin type III domain containing 3A)
- DIAPH1 (diaphanous related formin 1)
- PPARD (peroxisome proliferator activated receptor delta)
- MBNL2 (muscleblind like splicing regulator 2)
- TNFRSF21 (TNF receptor superfamily member 21)
- MYO1E (myosin IE)
- NRIP1 (nuclear receptor interacting protein 1)
- IMMP2L (inner mitochondrial membrane peptidase subunit 2)
- TBC1D22A (TBC1 domain family member 22A)
- MALRD1 (MAM and LDL receptor class A domain containing 1)
- PRKCA (protein kinase C alpha)
- EHBP1 (EH domain binding protein 1)
- TGFBR2 (transforming growth factor beta receptor 2)
- BCAR3 (BCAR3 adaptor protein, NSP family member)
- RRAS2 (RAS related 2)
- ZBTB20 (zinc finger and BTB domain containing 20)
- TLE4 (TLE family member 4, transcriptional corepressor)
- ITGA6 (integrin subunit alpha 6)
- LIMS1 (LIM zinc finger domain containing 1)
- ANXA5 (annexin A5)
- ARFGEF3 (ARFGEF family member 3)
- ABTB3 (ankyrin repeat and BTB domain containing 3)
- RUNX1 (RUNX family transcription factor 1)
- AHR (aryl hydrocarbon receptor)
- RPL3 (ribosomal protein L3)
- HMGA1 (high mobility group AT-hook 1)
- ERN1 (endoplasmic reticulum to nucleus signaling 1)
- RSU1 (Ras suppressor protein 1)
- VCAN (versican)
- SLC41A2 (solute carrier family 41 member 2)
- FOXO1 (forkhead box O1)
- SMURF1 (SMAD specific E3 ubiquitin protein ligase 1)
- ACSL5 (acyl-CoA synthetase long chain family member 5)
- ITCH (itchy E3 ubiquitin protein ligase)
- PTP4A1 (protein tyrosine phosphatase 4A1)
- GLIS3 (GLIS family zinc finger 3)
- ARHGAP5 (Rho GTPase activating protein 5)
- FHL2 (four and a half LIM domains 2)
- PALLD (palladin, cytoskeletal associated protein)
- CAPZB (capping actin protein of muscle Z-line subunit beta)
- ITPR3 (inositol 1,4,5-trisphosphate receptor type 3)
- FERMT1 (FERM domain containing kindlin 1)
- SPATS2L (spermatogenesis associated serine rich 2 like)
- ZNF804A (zinc finger protein 804A)
- PLEC (plectin)
- FLNA (filamin A)
- RAPGEF6 (Rap guanine nucleotide exchange factor 6)
- EXOC4 (exocyst complex component 4)
- PDGFC (platelet derived growth factor C)
- TAS2R14 (taste 2 receptor member 14)
- MYO5B (myosin VB)
- NPAS2 (neuronal PAS domain protein 2)
- RASGRF2 (Ras protein specific guanine nucleotide releasing factor 2)
- AFDN (afadin, adherens junction formation factor)
- OSMR (oncostatin M receptor)

Decreased expression (100):
SERPINA1, SERPINE1, FBF1, GAPDH, GPC3, APOA2, FTL, C3, AHSG, CP, TIMP1, TPT1, TF, RPL11, SCD, APOB, SERPINA3, DDIT4, TRIM26, GNAS, A2M, APOE, APOA1, ACSL4, IGFBP1,
TM4SF1, HSP90B1, MKLN1, TFPI, EML4, CPE, ANKRD1, AMBP, PTTG1IP, RPLP1, RPLP0, RBM39, SDC4, RPS24, MT2A, RPS6, SELENOP, TMEM123, RPS19, HSP90AA1, STAU1, LYZ, RRBP1, RPL35A, NAP1L1,
WDR45B, H1-0, IER3, RPL34, ARID4B, GDF15, PTPRM, TNFSF14, PABPC1, SOD2, RPS23, GMDS, RPL12, RERE, RPS3, ARL6IP1, BHLHE40, HSPA5, APOH, NEDD9, EIF1, ACSL3, SOS1, HNRNPU, JMJD1C,
RBPJ, OLA1, UBC, PTMA, NPR2, AGXT, SETD5, RPS25, RPS27A, RPL8, B2M, RPS29, BPIFB2, FABP1, KLF6, MATR3, PEBP1, EIF3A, FUS, PTBP3, ITGA1, PFN1, CST3, ITIH2, HSPD1

Gene set: Sapanisertib_HepG2/C3A
Sapanisertib perturbation in HepG2/C3A cell line (Tahoe Therapeutics)
